Organism: Homo sapiens
Source: Harmonizome dataset Tahoe Therapeutics Tahoe 100M Perturbation Atlas
Set type: drug perturbation
Association: gene-drug perturbation associations by differential expression of gene following drug perturbation
Measurement: gene expression by RNA-seq

Increased expression (100):
- SERPINA1 (serpin family A member 1)
- SERPINA3 (serpin family A member 3)
- MT2A (metallothionein 2A)
- TIMP1 (TIMP metallopeptidase inhibitor 1)
- RPL37A (ribosomal protein L37a)
- RPS12 (ribosomal protein S12)
- C3 (complement C3)
- RPL23 (ribosomal protein L23)
- IGFBP1 (insulin like growth factor binding protein 1)
- FTL (ferritin light chain)
- TF (transferrin)
- RPS19 (ribosomal protein S19)
- RPL11 (ribosomal protein L11)
- RPL31 (ribosomal protein L31)
- RPS6 (ribosomal protein S6)
- RPS8 (ribosomal protein S8)
- RPL9 (ribosomal protein L9)
- PLCB1 (phospholipase C beta 1)
- VEGFA (vascular endothelial growth factor A)
- HSP90AB1 (heat shock protein 90 alpha family class B member 1)
- AHSG (alpha 2-HS glycoprotein)
- RPS3 (ribosomal protein S3)
- APOA1 (apolipoprotein A1)
- HSP90AA1 (heat shock protein 90 alpha family class A member 1)
- RPL36 (ribosomal protein L36)
- AFDN (afadin, adherens junction formation factor)
- DHRS2 (dehydrogenase/reductase 2)
- ENO1 (enolase 1)
- ANKRD1 (ankyrin repeat domain 1)
- SVIL (supervillin)
- EEF2 (eukaryotic translation elongation factor 2)
- ITPR2 (inositol 1,4,5-trisphosphate receptor type 2)
- B2M (beta-2-microglobulin)
- RPS17 (ribosomal protein S17)
- GAPDH (glyceraldehyde-3-phosphate dehydrogenase)
- RPL12 (ribosomal protein L12)
- NDRG1 (N-myc downstream regulated 1)
- RPS27 (ribosomal protein S27)
- RACK1 (receptor for activated C kinase 1)
- MBNL2 (muscleblind like splicing regulator 2)
- LDHA (lactate dehydrogenase A)
- NPM1 (nucleophosmin 1)
- RPS14 (ribosomal protein S14)
- APOE (apolipoprotein E)
- RPL5 (ribosomal protein L5)
- KLF6 (KLF transcription factor 6)
- RPLP0 (ribosomal protein lateral stalk subunit P0)
- RPS29 (ribosomal protein S29)
- RPL26 (ribosomal protein L26)
- RPL17-C18orf32 (RPL17-C18orf32 readthrough)
- LCN2 (lipocalin 2)
- INTS6 (integrator complex subunit 6)
- RPS24 (ribosomal protein S24)
- OSBPL8 (oxysterol binding protein like 8)
- RPL7 (ribosomal protein L7)
- RPL35A (ribosomal protein L35a)
- RPS23 (ribosomal protein S23)
- ITGA2 (integrin subunit alpha 2)
- RPLP2 (ribosomal protein lateral stalk subunit P2)
- HNRNPH1 (heterogeneous nuclear ribonucleoprotein H1)
- FAM107B (family with sequence similarity 107 member B)
- NACA (nascent polypeptide associated complex subunit alpha)
- EIF1 (eukaryotic translation initiation factor 1)
- SLC2A3 (solute carrier family 2 member 3)
- RPS27A (ribosomal protein S27a)
- HSPD1 (heat shock protein family D (Hsp60) member 1)
- ATP2B1 (ATPase plasma membrane Ca2+ transporting 1)
- RPL37 (ribosomal protein L37)
- CCL20 (C-C motif chemokine ligand 20)
- CFB (complement factor B)
- RALGAPA2 (Ral GTPase activating protein catalytic subunit alpha 2)
- RPS5 (ribosomal protein S5)
- RPL10A (ribosomal protein L10a)
- ACSL3 (acyl-CoA synthetase long chain family member 3)
- CUL3 (cullin 3)
- RPL35 (ribosomal protein L35)
- ATP5F1E (ATP synthase F1 subunit epsilon)
- PTMA (prothymosin alpha)
- CPE (carboxypeptidase E)
- FOSB (FosB proto-oncogene, AP-1 transcription factor subunit)
- HLA-A (major histocompatibility complex, class I, A)
- FTH1 (ferritin heavy chain 1)
- UQCRB (ubiquinol-cytochrome c reductase binding protein)
- ROMO1 (reactive oxygen species modulator 1)
- CTNNB1 (catenin beta 1)
- RPL38 (ribosomal protein L38)
- RPL27 (ribosomal protein L27)
- NIPBL (NIPBL cohesin loading factor)
- ITGB5 (integrin subunit beta 5)
- FERMT2 (FERM domain containing kindlin 2)
- SIK3 (SIK family kinase 3)
- IER2 (immediate early response 2)
- RPS11 (ribosomal protein S11)
- TOP1 (DNA topoisomerase I)
- RPL18 (ribosomal protein L18)
- KIF21A (kinesin family member 21A)
- RPLP1 (ribosomal protein lateral stalk subunit P1)
- RPL34 (ribosomal protein L34)
- AGO2 (argonaute RISC catalytic component 2)
- BCL2L1 (BCL2 like 1)

Decreased expression (100):
IGF2, AKAP12, NPAS2, ZMYND8, FNDC3B, MAML2, TMEM123, APOA2, ASPH, EHBP1, MSI2, DST, FN1, GMDS, PEG3, CP, GPC6, FRMD5, HSP90B1, ZBTB20, VCL, ROBO1, ROCK2, ERRFI1, SOX5,
STAT1, TM4SF1, RNF213, VPS54, KIAA1217, LRMDA, STAU1, RERE, GPC3, ACSL4, H1-0, EML4, KDM3A, NHSL1, TFPI, P4HA1, FMNL2, MX2, PARD3, PTTG1IP, HMGA1, ATXN1, EIF2AK2, UBE2D2, GNB1,
SPTBN1, FERMT1, PARP14, ARPC2, EIF4G3, CANX, SDC4, PNPT1, TPM4, RIGI, PTK2, ARFGEF3, BMPR2, ITGB1, RBM39, ARFGEF2, NPR2, PITPNC1, ELL2, PTCHD4, EXT1, FAT1, HMGA2, WAC, ENKUR,
TRIM26, SCN9A, MAP4, ERO1A, CNKSR3, CUX1, HSPA5, PLOD2, IFIH1, EPAS1, EPS8, MRTFA, RAPGEF5, CKAP4, PATJ, PAN3, TIAM2, DEK, SESTD1, LPP, ACTG1, IRF2BP2, KPNB1, PHF21A, SOX4

Gene list: 18β-Glycyrrhetinic acid_HepG2/C3A
18β-Glycyrrhetinic acid perturbation in HepG2/C3A cell line (Tahoe Therapeutics)
